Organism: Homo sapiens
Source: Harmonizome dataset CMAP Signatures of Differentially Expressed Genes for Small Molecules
Set type: small molecule perturbation
Association: gene-small molecule associations by differential expression of gene following small molecule perturbation
Measurement: gene expression by microarray

Increased expression (100):
MMD NEU1 PRPH OPTN DNAJC12 SOX9 RIMS3 SLC17A7 HIC2 NPC1 FSCN1 ST3GAL5 WDR19 VAMP1 BAIAP3 TMSB15A MAP1B ZNF10 MAPRE2 CRISPLD2 DHRS2 RIPK4 STON1 TUBA4A ZDHHC11
MARK4 FKBP1B KIF5C HSPA2 SAT1 ARMCX2 HEY1 RTN2 GLS CDKN2D PCDH9 ARHGAP45 ACSF2 CXADR FYN PADI3 CYP46A1 LIMA1 LYST CYB5R1 MAP1A DNAJB4 CDKN1C SERPINI1 SLC30A3
TUFT1 GLRX RUNDC3B RPL3L CCNA1 TXNIP SLC25A44 GSDMB RNF19B RAB40B ZNF204P SH3GL3 AHNAK2 CORO1A NXN RGL1 ALDOC GRK5 PER1 SYT11 PARP16 PDE4A SIRT4 BAIAP2 PIK3CD
GEM EPOR GFPT2 CYP4F2 GTF2B ISG15 NME7 DPYSL4 NEAT1 ACSBG1 MLF1 DEGS1 WDR47 MXRA7 ULBP2 RASGRP2 SERPINB9 CYLD CCDC28A DNAJC6 RGS2 AKAP12 ZCCHC24 NEDD9 SELENOP

Decreased expression (100):
- TRIB3 (tribbles pseudokinase 3)
- ZBED5 (zinc finger BED-type containing 5)
- GABPB1 (GA binding protein transcription factor subunit beta 1)
- CTDSP1 (CTD small phosphatase 1)
- NSD1 (nuclear receptor binding SET domain protein 1)
- FOXA1 (forkhead box A1)
- AP5S1 (adaptor related protein complex 5 subunit sigma 1)
- ELF4 (E74 like ETS transcription factor 4)
- ARHGEF5 (Rho guanine nucleotide exchange factor 5)
- CBR3 (carbonyl reductase 3)
- FJX1 (four-jointed box kinase 1)
- PACSIN3 (protein kinase C and casein kinase substrate in neurons 3)
- KBTBD4 (kelch repeat and BTB domain containing 4)
- COA7 (cytochrome c oxidase assembly factor 7)
- BRINP3 (BMP/retinoic acid inducible neural specific 3)
- IRX5 (iroquois homeobox 5)
- PHLDA3 (pleckstrin homology like domain family A member 3)
- MSL1 (MSL complex subunit 1)
- ZHX2 (zinc fingers and homeoboxes 2)
- SLC35F2 (solute carrier family 35 member F2)
- HOXC11 (homeobox C11)
- YAP1 (Yes1 associated transcriptional regulator)
- KEAP1 (kelch like ECH associated protein 1)
- BCAR3 (BCAR3 adaptor protein, NSP family member)
- ADNP (activity dependent neuroprotector homeobox)
- BANP (BTG3 associated nuclear protein)
- TMEM223 (transmembrane protein 223)
- TCERG1 (transcription elongation regulator 1)
- ACKR3 (atypical chemokine receptor 3)
- GATA3 (GATA binding protein 3)
- NR2F2 (nuclear receptor subfamily 2 group F member 2)
- FOXD1 (forkhead box D1)
- RPRD2 (regulation of nuclear pre-mRNA domain containing 2)
- SFMBT1 (Scm like with four mbt domains 1)
- AMIGO2 (adhesion molecule with Ig like domain 2)
- TRIM16 (tripartite motif containing 16)
- FOXC1 (forkhead box C1)
- NUAK1 (NUAK family kinase 1)
- ZIC1 (Zic family zinc finger 1)
- ZMIZ1 (zinc finger MIZ-type containing 1)
- LUC7L2 (LUC7 like 2, pre-mRNA splicing factor)
- LRFN4 (leucine rich repeat and fibronectin type III domain containing 4)
- LAMA5 (laminin subunit alpha 5)
- SREK1 (splicing regulatory glutamic acid and lysine rich protein 1)
- TSKU (tsukushi, small leucine rich proteoglycan)
- ZC3H4 (zinc finger CCCH-type containing 4)
- MCM9 (minichromosome maintenance 9 homologous recombination repair factor)
- ERBIN (erbb2 interacting protein)
- SUV39H1 (SUV39H1 histone lysine methyltransferase)
- INHBB (inhibin subunit beta B)
- EFNA1 (ephrin A1)
- NRIP1 (nuclear receptor interacting protein 1)
- ARNT2 (aryl hydrocarbon receptor nuclear translocator 2)
- YARS2 (tyrosyl-tRNA synthetase 2)
- CISH (cytokine inducible SH2 containing protein)
- MEPCE (methylphosphate capping enzyme)
- ST6GALNAC2 (ST6 N-acetylgalactosaminide alpha-2,6-sialyltransferase 2)
- TGIF1 (TGFB induced factor homeobox 1)
- SRSF4 (serine and arginine rich splicing factor 4)
- METTL8 (methyltransferase 8, tRNA N3-cytidine)
- STC2 (stanniocalcin 2)
- GIN1 (gypsy retrotransposon integrase 1)
- URGCP (upregulator of cell proliferation)
- BRIX1 (biogenesis of ribosomes BRX1)
- RASGRP1 (RAS guanyl releasing protein 1)
- IRS1 (insulin receptor substrate 1)
- PRR3 (proline rich 3)
- CDKN1B (cyclin dependent kinase inhibitor 1B)
- URB2 (URB2 ribosome biogenesis homolog)
- POLR3B (RNA polymerase III subunit B)
- CBFA2T3 (CBFA2/RUNX1 partner transcriptional co-repressor 3)
- TNFRSF1A (TNF receptor superfamily member 1A)
- CDC50B (cell division cycle 50 P4-ATPase accessory subunit B)
- SMAD7 (SMAD family member 7)
- KIAA0753 (KIAA0753)
- RBM23 (RNA binding motif protein 23)
- GALNT14 (polypeptide N-acetylgalactosaminyltransferase 14)
- INAVA (innate immunity activator)
- CTCF (CCCTC-binding factor)
- TRIM8 (tripartite motif containing 8)
- XBP1 (X-box binding protein 1)
- PRR15L (proline rich 15 like)
- CHST15 (carbohydrate sulfotransferase 15)
- PLK1 (polo like kinase 1)
- EGR3 (early growth response 3)
- TRPS1 (transcriptional repressor GATA binding 1)
- MYC (MYC proto-oncogene, bHLH transcription factor)
- COIL (coilin)
- ESRP2 (epithelial splicing regulatory protein 2)
- CCND1 (cyclin D1)
- ZNF692 (zinc finger protein 692)
- AMOTL2 (angiomotin like 2)
- NPY1R (neuropeptide Y receptor Y1)
- UBTF (upstream binding transcription factor)
- POGK (pogo transposable element derived with KRAB domain)
- SEMA4C (semaphorin 4C)
- DKK1 (dickkopf Wnt signaling pathway inhibitor 1)
- CUL1 (cullin 1)
- SPIN1 (spindlin 1)
- SETD1B (SET domain containing 1B, histone lysine methyltransferase)

Gene set: trichostatin A-6951
